Organism: Homo sapiens
Source: Harmonizome dataset Tahoe Therapeutics Tahoe 100M Perturbation Atlas
Set type: drug perturbation
Association: gene-drug perturbation associations by differential expression of gene following drug perturbation
Measurement: gene expression by RNA-seq

Increased expression (100):
- LMO7 (LIM domain 7)
- LDHA (lactate dehydrogenase A)
- PALM2AKAP2 (PALM2 and AKAP2 fusion)
- TGM2 (transglutaminase 2)
- PODXL (podocalyxin like)
- PLEC (plectin)
- KCNK1 (potassium two pore domain channel subfamily K member 1)
- MSN (moesin)
- RPL3 (ribosomal protein L3)
- SULF2 (sulfatase 2)
- IL1RAPL1 (interleukin 1 receptor accessory protein like 1)
- MPRIP (myosin phosphatase Rho interacting protein)
- ST3GAL6 (ST3 beta-galactoside alpha-2,3-sialyltransferase 6)
- BLCAP (BLCAP apoptosis inducing factor)
- MYH9 (myosin heavy chain 9)
- PDE4D (phosphodiesterase 4D)
- HSD17B2 (hydroxysteroid 17-beta dehydrogenase 2)
- AOPEP (aminopeptidase O (putative))
- SLK (STE20 like kinase)
- MACF1 (microtubule actin crosslinking factor 1)
- AMOTL1 (angiomotin like 1)
- BCL2L1 (BCL2 like 1)
- BCAR3 (BCAR3 adaptor protein, NSP family member)
- CPNE1 (copine 1)
- RPL13A (ribosomal protein L13a)
- SLC5A3 (solute carrier family 5 member 3)
- LUZP1 (leucine zipper protein 1)
- MECOM (MDS1 and EVI1 complex locus)
- ADAR (adenosine deaminase RNA specific)
- RALY (RALY heterogeneous nuclear ribonucleoprotein)
- NCOR2 (nuclear receptor corepressor 2)
- AHNAK2 (AHNAK nucleoprotein 2)
- LRRFIP1 (LRR binding FLII interacting protein 1)
- PDLIM5 (PDZ and LIM domain 5)
- EIF2AK2 (eukaryotic translation initiation factor 2 alpha kinase 2)
- APP (amyloid beta precursor protein)
- ITGA3 (integrin subunit alpha 3)
- RPL18A (ribosomal protein L18a)
- KIAA1671 (KIAA1671)
- EXT1 (exostosin glycosyltransferase 1)
- DPYSL2 (dihydropyrimidinase like 2)
- DDX17 (DEAD-box helicase 17)
- RAI14 (retinoic acid induced 14)
- RPS4X (ribosomal protein S4 X-linked)
- OSMR (oncostatin M receptor)
- MEGF6 (multiple EGF like domains 6)
- EHBP1L1 (EH domain binding protein 1 like 1)
- MEIS2 (Meis homeobox 2)
- FTH1 (ferritin heavy chain 1)
- TENM4 (teneurin transmembrane protein 4)
- FAM107B (family with sequence similarity 107 member B)
- FRMD6 (FERM domain containing 6)
- PRSS23 (serine protease 23)
- LAMC2 (laminin subunit gamma 2)
- FOXP1 (forkhead box P1)
- ARHGAP23 (Rho GTPase activating protein 23)
- SEPTIN9 (septin 9)
- CAMK1D (calcium/calmodulin dependent protein kinase ID)
- NHS (NHS actin remodeling regulator)
- EGR1 (early growth response 1)
- RPL37 (ribosomal protein L37)
- HLA-A (major histocompatibility complex, class I, A)
- EIF3A (eukaryotic translation initiation factor 3 subunit A)
- STAT1 (signal transducer and activator of transcription 1)
- HLA-E (major histocompatibility complex, class I, E)
- SLC35F3 (solute carrier family 35 member F3)
- SAMD9 (sterile alpha motif domain containing 9)
- PLXNA2 (plexin A2)
- MCL1 (MCL1 apoptosis regulator, BCL2 family member)
- CNTNAP3 (contactin associated protein family member 3)
- IFI44L (interferon induced protein 44 like)
- PARP4 (poly(ADP-ribose) polymerase family member 4)
- PPP1R15A (protein phosphatase 1 regulatory subunit 15A)
- DOK5 (docking protein 5)
- NUMA1 (nuclear mitotic apparatus protein 1)
- PPP3CA (protein phosphatase 3 catalytic subunit alpha)
- ANXA11 (annexin A11)
- MTAP (methylthioadenosine phosphorylase)
- EFNA5 (ephrin A5)
- MKI67 (marker of proliferation Ki-67)
- EIF4H (eukaryotic translation initiation factor 4H)
- RASAL2 (RAS protein activator like 2)
- KLF3 (KLF transcription factor 3)
- MICAL2 (microtubule associated monooxygenase, calponin and LIM domain containing 2)
- RABGAP1L (RAB GTPase activating protein 1 like)
- MAPKAPK2 (MAPK activated protein kinase 2)
- MAP4K4 (mitogen-activated protein kinase kinase kinase kinase 4)
- RNF217 (ring finger protein 217)
- MTSS1 (MTSS I-BAR domain containing 1)
- HSPA8 (heat shock protein family A (Hsp70) member 8)
- ACTN1 (actinin alpha 1)
- DUSP4 (dual specificity phosphatase 4)
- CLU (clusterin)
- SYNE2 (spectrin repeat containing nuclear envelope protein 2)
- TXNIP (thioredoxin interacting protein)
- PITPNB (phosphatidylinositol transfer protein beta)
- ANTXR2 (ANTXR cell adhesion molecule 2)
- DHX34 (DExH-box helicase 34)
- CDH11 (cadherin 11)
- SIK3 (SIK family kinase 3)

Decreased expression (100):
- HSP90B1 (heat shock protein 90 beta family member 1)
- HSPA5 (heat shock protein family A (Hsp70) member 5)
- GAPDH (glyceraldehyde-3-phosphate dehydrogenase)
- TMSB10 (thymosin beta 10)
- ENO1 (enolase 1)
- PTMA (prothymosin alpha)
- KRT17 (keratin 17)
- UBC (ubiquitin C)
- STC1 (stanniocalcin 1)
- RPS27A (ribosomal protein S27a)
- NAMPT (nicotinamide phosphoribosyltransferase)
- GOLGA4 (golgin A4)
- ARL6IP1 (ARL6 interacting reticulophagy regulator 1)
- RBM39 (RNA binding motif protein 39)
- AHNAK (AHNAK nucleoprotein)
- POTEF (POTE ankyrin domain family member F)
- GPRC5A (G protein-coupled receptor class C group 5 member A)
- LMNA (lamin A/C)
- TRIO (trio Rho guanine nucleotide exchange factor)
- NDRG1 (N-myc downstream regulated 1)
- KRT6A (keratin 6A)
- SERINC3 (serine incorporator 3)
- DLG1 (discs large MAGUK scaffold protein 1)
- NAV2 (neuron navigator 2)
- HSP90AB1 (heat shock protein 90 alpha family class B member 1)
- FNIP1 (folliculin interacting protein 1)
- S100A10 (S100 calcium binding protein A10)
- NPM1 (nucleophosmin 1)
- SEC31A (SEC31 homolog A, COPII component)
- ZC3HAV1 (zinc finger CCCH-type containing, antiviral 1)
- RPLP2 (ribosomal protein lateral stalk subunit P2)
- CTNNA1 (catenin alpha 1)
- MBNL2 (muscleblind like splicing regulator 2)
- TOP1 (DNA topoisomerase I)
- PDIA3 (protein disulfide isomerase family A member 3)
- FNDC3A (fibronectin type III domain containing 3A)
- OGA (O-GlcNAcase)
- KDM3A (lysine demethylase 3A)
- UBE2V1 (ubiquitin conjugating enzyme E2 V1)
- P4HB (prolyl 4-hydroxylase subunit beta)
- ARFGEF2 (ARF guanine nucleotide exchange factor 2)
- RPS21 (ribosomal protein S21)
- WASF2 (WASP family member 2)
- EMP1 (epithelial membrane protein 1)
- ARID4B (AT-rich interaction domain 4B)
- DSTN (destrin, actin depolymerizing factor)
- ERC2 (ELKS/RAB6-interacting/CAST family member 2)
- PKM (pyruvate kinase M1/2)
- CALU (calumenin)
- COG5 (component of oligomeric golgi complex 5)
- ITGA6 (integrin subunit alpha 6)
- GARS1 (glycyl-tRNA synthetase 1)
- INTS6 (integrator complex subunit 6)
- POLR2A (RNA polymerase II subunit A)
- LOC112694756 (uncharaterized LOC112694756)
- S100A6 (S100 calcium binding protein A6)
- SUCO (SUN domain containing ossification factor)
- MORF4L2 (mortality factor 4 like 2)
- SPAG9 (sperm associated antigen 9)
- CAV1 (caveolin 1)
- ASAP1 (ArfGAP with SH3 domain, ankyrin repeat and PH domain 1)
- YAP1 (Yes1 associated transcriptional regulator)
- ANXA2 (annexin A2)
- IFIT2 (interferon induced protein with tetratricopeptide repeats 2)
- ANXA1 (annexin A1)
- NAP1L1 (nucleosome assembly protein 1 like 1)
- HM13 (histocompatibility minor 13)
- KTN1 (kinectin 1)
- BHLHE40 (basic helix-loop-helix family member e40)
- FSCN1 (fascin actin-bundling protein 1)
- CALR (calreticulin)
- MARCHF6 (membrane associated ring-CH-type finger 6)
- SRP54 (signal recognition particle 54)
- COPB1 (coat protein complex I subunit beta 1)
- KMT2C (lysine methyltransferase 2C)
- ARF4 (ARF GTPase 4)
- ITCH (itchy E3 ubiquitin protein ligase)
- KCNMA1 (potassium calcium-activated channel subfamily M alpha 1)
- COG6 (component of oligomeric golgi complex 6)
- CANX (calnexin)
- GRB10 (growth factor receptor bound protein 10)
- RPS8 (ribosomal protein S8)
- ALDH3A1 (aldehyde dehydrogenase 3 family member A1)
- RPS6 (ribosomal protein S6)
- LMAN1 (lectin, mannose binding 1)
- ANLN (anillin, actin binding protein)
- YWHAZ (tyrosine 3-monooxygenase/tryptophan 5-monooxygenase activation protein zeta)
- IBTK (inhibitor of Bruton tyrosine kinase)
- ADAMTS16 (ADAM metallopeptidase with thrombospondin type 1 motif 16)
- CTNND1 (catenin delta 1)
- PJA2 (praja ring finger ubiquitin ligase 2)
- SBF2 (SET binding factor 2)
- NUCKS1 (nuclear casein kinase and cyclin dependent kinase substrate 1)
- TOP2A (DNA topoisomerase II alpha)
- RPL23 (ribosomal protein L23)
- RPS3 (ribosomal protein S3)
- RPS25 (ribosomal protein S25)
- KMT2E (lysine methyltransferase 2E (inactive))
- RPS24 (ribosomal protein S24)
- PDK3 (pyruvate dehydrogenase kinase 3)

Gene set: Artesunate_Hs 766T
Artesunate perturbation in Hs 766T cell line (Tahoe Therapeutics)
